BRD-K33272502_DG-041_HT29_6.0_h_40.0_um
Homo sapiens, Harmonizome dataset LINCS L1000 CMAP Signatures of Differentially Expressed Genes for Small Molecules

Set type: small molecule perturbation
Association: gene-small molecule associations by differential expression of gene following small molecule perturbation
Measurement: gene expression by L1000 assay

Increased expression (60):
- H1-0 (H1.0 linker histone)
- IFRD1 (interferon related developmental regulator 1)
- COL9A3 (collagen type IX alpha 3 chain)
- IGHM (immunoglobulin heavy constant mu)
- 1060P11.3
- TRIB3 (tribbles pseudokinase 3)
- SLC7A5 (solute carrier family 7 member 5)
- BTG1 (BTG anti-proliferation factor 1)
- FOXO3 (forkhead box O3)
- TNFAIP8 (TNF alpha induced protein 8)
- RHOQ (ras homolog family member Q)
- AARS1 (alanyl-tRNA synthetase 1)
- CA1 (carbonic anhydrase 1)
- SLC3A2 (solute carrier family 3 member 2)
- FHL2 (four and a half LIM domains 2)
- ASS1 (argininosuccinate synthase 1)
- CD24 (CD24 molecule)
- RRP12 (ribosomal RNA processing 12 homolog)
- HERPUD1 (homocysteine inducible ER protein with ubiquitin like domain 1)
- HK2 (hexokinase 2)
- MARS1 (methionyl-tRNA synthetase 1)
- CEBPG (CCAAT enhancer binding protein gamma)
- BANK1 (B cell scaffold protein with ankyrin repeats 1)
- DDIT3 (DNA damage inducible transcript 3)
- DDIT4 (DNA damage inducible transcript 4)
- FLNB (filamin B)
- MS4A1 (membrane spanning 4-domains A1)
- JUN (Jun proto-oncogene, AP-1 transcription factor subunit)
- SHMT2 (serine hydroxymethyltransferase 2)
- SYNE3 (spectrin repeat containing nuclear envelope family member 3)
- ASNS (asparagine synthetase (glutamine-hydrolyzing))
- CTH (cystathionine gamma-lyase)
- MAP1B (microtubule associated protein 1B)
- IARS1 (isoleucyl-tRNA synthetase 1)
- NEAT1 (nuclear paraspeckle assembly transcript 1)
- ARHGEF2 (Rho/Rac guanine nucleotide exchange factor 2)
- NUPR1 (nuclear protein 1, transcriptional regulator)
- CLIC4 (CLIC family member 4)
- TNFRSF21 (TNF receptor superfamily member 21)
- XPOT (exportin for tRNA)
- CARS1 (cysteinyl-tRNA synthetase 1)
- IL6ST (interleukin 6 cytokine family signal transducer)
- SELL (selectin L)
- MTHFD2 (methylenetetrahydrofolate dehydrogenase (NADP+ dependent) 2, methenyltetrahydrofolate cyclohydrolase)
- ADM (adrenomedullin)
- S100P (S100 calcium binding protein P)
- TARS1 (threonyl-tRNA synthetase 1)
- HOXC6 (homeobox C6)
- PCK2 (phosphoenolpyruvate carboxykinase 2, mitochondrial)
- CRYAB (crystallin alpha B)
- PHLDA1 (pleckstrin homology like domain family A member 1)
- IER3 (immediate early response 3)
- GARS1 (glycyl-tRNA synthetase 1)
- HBB (hemoglobin subunit beta)
- HMOX1 (heme oxygenase 1)
- XBP1 (X-box binding protein 1)
- PHGDH (phosphoglycerate dehydrogenase)
- TSC22D3 (TSC22 domain family member 3)
- SLC38A1 (solute carrier family 38 member 1)
- CYP1B1 (cytochrome P450 family 1 subfamily B member 1)

Decreased expression (14):
ANOS1, ATF5, BCHE, CPB1, ENC1, FGF9, MEIS2, MYBL1, POLR1D, TM4SF1, TNFSF10, TSPAN12, TYRP1, WIF1
